Gene list: CEP89
Species: Homo sapiens
Database: Harmonizome dataset LINCS L1000 CMAP CRISPR Knockout Consensus Signatures
Description: centrosomal protein 89kDa.  (NCBI Entrez Gene Database, 84902)
Link: https://ncbi.nlm.nih.gov/gene/84902
Set type: gene perturbation
Association: gene-gene associations by differential expression of gene A following perturbation of gene B
Measurement: gene expression by L1000 assay

Increased expression (250):
IFI27 MX1 IFIT1 ISG15 KRT14 SLPI IFI44L IFI6 IFIT3 IFI44 LGALS3BP KLK10 TNIP1 SERPINB5 BST2 CLTB LAMB3 CDKN1A OAS3 HS2ST1 KRT17 HSPA1A KLF6 HERC6 LAMP3
OAS1 S100A7 ISG20 HMOX1 MX2 TNFAIP3 SPRR2B ANO1 GAB2 GNAS SP110 KRT5 MMP7 COL15A1 KRT23 DEFB1 RIGI SAMD9 AKR1B10 OAS2 ALDH1A3 TACSTD2 KRT7 HERC5 ABLIM1
IL1R1 TRIM22 HLA-B SPRR1A RSAD2 CXCL8 IL1RN RAB11FIP1 CALML5 TAP1 CRCT1 MFAP5 NIBAN1 THBS2 IFIH1 MVP MUC5B IRF7 OASL TUBA4A IFITM1 DSP AMDHD2 TNFRSF10B GBP2
RHCG AKR1C2 LAMA2 HMGCS1 SERPINB2 SCNN1A WWC1 FABP4 KLK11 HSPB8 LY6D KRT16 LAMA3 RBMS1 TFAP2C A2M JAK1 FBXW7 MSLN SH3GLB1 SPRR1B GCH1 NFKBIA STAT1 PSMB8
AQP3 AKAP12 ASAP1 JPT2 CARHSP1 ZNF185 MUC5AC EGR2 ATF3 MYBL2 TRIM29 EGR1 PARP12 INAVA LAMC2 IGSF3 IFITM3 STAT3 USP18 FGG MXRA5 LRRFIP1 SPRR3 PDZK1IP1 L1CAM
HOMER1 CDIPT XAF1 PLK3 TWF2 CX3CL1 LDLR KLK13 SFN IGF1R SDC4 PPIF PPL MALT1 PIK3CD ALDH3B2 ECM1 MT2A TSPAN8 RET UBE2L6 BCAT1 CXCR4 PLIN3 TRIM16
ATP6V0B PHF11 MSX1 SYNM PAPPA ETFB KRT6A GPC3 DSG1 RTP4 TMEM45A STXBP2 HAL CDA PLLP MCL1 C1S KIF2C JUP BRD4 IL36G CALCA KRT1 ZFP36 S100A2
CRISPLD2 POLDIP2 IGF2BP3 DSG3 MGLL ALDOA NQO1 CRK MTUS1 DDX60 CTTN ADAR MYO1C EPHA2 IER3 PTGES SCEL IL32 HLA-C DNAJA3 HEY1 LY6E PER1 ACTA2 ATP6AP1
OXTR KLK7 VWF SERPINB4 CCND3 CD93 IRF9 RASSF2 AHNAK2 EMP1 PI3 SLURP1 S100P LAPTM4B TIMP2 PFKFB3 KLF7 EGFL6 CD55 ZMAT3 EIF5A NSG1 RAB25 PRSS21 SEC61A1
LCN2 SERPINA5 TGM1 SFTPB MGP ATP9A CXCL2 EDN3 DRAM1 ADGRG2 PABPC3 ADO CRNN AACS HECA FGFR1 SOWAHC SPINT1 CYTH1 SS18 S100A11 FEZ1 GCNT3 COG7 LPIN1

Decreased expression (248):
FIS1, TMEM158, JCHAIN, OLFM4, RNASE1, TIMM22, CDC42EP3, TRIB2, FGFR3, TPSAB1, FABP1, TSPAN7, CLCA1, SERPINE2, SLC26A2, RPS5, ADIRF, ARL4A, UGT2B17, MYB, CNN3, CHI3L1, CPA3, ECI2, HMGB2,
BASP1, ZBTB18, SLC3A1, PTK2B, REG3A, KRT20, PRKAR2B, TNC, TENT5C, LEF1, TMT1A, ABCC4, H1-2, TBL1XR1, DBF4, SCN3A, DLEU1, TMEM14B, SDHAF3, DNASE1L3, SPOCK1, ATP8A1, CHKB, DCXR, APOBEC3G,
ZNF124, NPY, GCLC, DPM3, MAD2L1, PTPRD, CAPZA2, TSPAN12, CTSK, MAP7, ADAMDEC1, AKAP7, RNASE6, EDEM3, SRGN, PCK1, NANOG, SMURF2, REG1B, TMEM38B, MPC2, EFNB2, DEFA5, ZG16, GPM6A,
ITGA4, IPO13, KAT2B, NOX1, GPA33, SLC26A3, AMACR, ALOX5, AGTR1, HBD, HDDC2, SATB2, FAM3C, ING3, MMP12, FBXO3, RLIG1, VEGFA, DCK, RBX1, SLC4A4, RPA3, NUDT11, SELENBP1, HMGCS2,
PID1, CHN2, HEPH, TSPAN6, BMP4, GSAP, NTS, CPB1, LSM2, COMMD8, EVI2A, COMMD10, VAV3, TNNT1, NEK2, ZNF226, LYN, LRRC17, RSL24D1, CD177, PIK3CA, BANK1, P4HA1, LXN, HMGN4,
EMP3, PRKCA, CENPX, DPY19L2P2, TCTA, TMEM106B, MRPL40, DHRS11, PPA2, XYLT1, ARHGAP22, SAMSN1, ITGAE, NUSAP1, SUCLG2, GALNT1, IDO1, CYP1B1, SPINK4, PCCA, ZNF580, DNAJB14, PLOD2, GRIA2, DEFA6,
COX11, MYLIP, HNMT, BTF3P11, ENPP4, NDUFA5, METAP1, IL7, DEPTOR, SLC27A5, TLK2, LGR5, PRUNE2, PKIG, PON2, ARB2A, LGALS1, ATP5MF, NOL11, PRPS1, HPGDS, CCNA2, MUC2, KIF20A, FKBP11,
AKR7A2, PIN1, TNFRSF17, COX16, SH3BGRL, TOX3, ZBTB20, TEX30, GLIPR1, LBR, POLE2, TRIM37, HSD17B6, SLC14A1, LY86, ACO1, TOMM22, EIF3L, COPS4, PLEKHF2, ANKRD10, PARM1, ZNF329, RANBP1, GLUD1,
AMD1, HSD17B8, AZF1, ZNF274, SLC44A4, TASOR, CEP70, MCTP1, PPP3CA, KRCC1, AMT, MFHAS1, MYL4, NR3C2, ZNF22, EAF2, RHOBTB3, RGS2, AIMP1, METTL5, XIC, TMEM126B, RNASE2, NDUFB6, GREM1,
MINPP1, MS4A12, RUBCNL, NDUFB5, LINC00339, FAM117A, GUCY1B1, APOC2, NAV3, DUT, FAM13A, GMNN, CDH17, CST7, SLC5A6, NELL1, PLPP1, TMEM168, ITGB7, NIPSNAP2, PPP3CB, SLC15A2, PIGR
